Set: Vinblastine (sulfate)_hTERT-HPNE
Species: Homo sapiens
Database: Harmonizome dataset Tahoe Therapeutics Tahoe 100M Perturbation Atlas
Description: Vinblastine (sulfate) perturbation in hTERT-HPNE cell line (Tahoe Therapeutics)
Set type: drug perturbation
Association: gene-drug perturbation associations by differential expression of gene following drug perturbation
Measurement: gene expression by RNA-seq

Increased expression (100):
- COL6A3 (collagen type VI alpha 3 chain)
- HMGA2 (high mobility group AT-hook 2)
- NALF1 (NALCN channel auxiliary factor 1)
- FN1 (fibronectin 1)
- PDE3A (phosphodiesterase 3A)
- HSPA5 (heat shock protein family A (Hsp70) member 5)
- SERPINE1 (serpin family E member 1)
- ADAMTS6 (ADAM metallopeptidase with thrombospondin type 1 motif 6)
- COL1A1 (collagen type I alpha 1 chain)
- ADAMTS12 (ADAM metallopeptidase with thrombospondin type 1 motif 12)
- VCL (vinculin)
- MYO10 (myosin X)
- PAPPA (pappalysin 1)
- NAV1 (neuron navigator 1)
- MAP4K4 (mitogen-activated protein kinase kinase kinase kinase 4)
- KCNMA1 (potassium calcium-activated channel subfamily M alpha 1)
- ADGRB3 (adhesion G protein-coupled receptor B3)
- JARID2 (jumonji and AT-rich interaction domain containing 2)
- COL1A2 (collagen type I alpha 2 chain)
- ASPH (aspartate beta-hydroxylase)
- HSP90B1 (heat shock protein 90 beta family member 1)
- AKAP12 (A-kinase anchoring protein 12)
- PLOD2 (procollagen-lysine,2-oxoglutarate 5-dioxygenase 2)
- PRKG1 (protein kinase cGMP-dependent 1)
- GLIS3 (GLIS family zinc finger 3)
- FBN1 (fibrillin 1)
- DCBLD2 (discoidin, CUB and LCCL domain containing 2)
- EMP1 (epithelial membrane protein 1)
- LTBP1 (latent transforming growth factor beta binding protein 1)
- OXR1 (oxidation resistance 1)
- TIMP1 (TIMP metallopeptidase inhibitor 1)
- AGAP1 (ArfGAP with GTPase domain, ankyrin repeat and PH domain 1)
- PITPNC1 (phosphatidylinositol transfer protein cytoplasmic 1)
- PRELID2 (PRELI domain containing 2)
- ABI3BP (ABI family member 3 binding protein)
- MED13L (mediator complex subunit 13L)
- CALD1 (caldesmon 1)
- PDLIM5 (PDZ and LIM domain 5)
- ZSWIM6 (zinc finger SWIM-type containing 6)
- KIAA1549L (KIAA1549 like)
- INTS6 (integrator complex subunit 6)
- MMAB (metabolism of cobalamin associated B)
- AHNAK (AHNAK nucleoprotein)
- DIAPH2 (diaphanous related formin 2)
- HDAC9 (histone deacetylase 9)
- LPP (LIM domain containing preferred translocation partner in lipoma)
- RAI14 (retinoic acid induced 14)
- COL5A2 (collagen type V alpha 2 chain)
- HIPK2 (homeodomain interacting protein kinase 2)
- MAML2 (mastermind like transcriptional coactivator 2)
- ROBO2 (roundabout guidance receptor 2)
- FRMD4A (FERM domain containing 4A)
- MAML3 (mastermind like transcriptional coactivator 3)
- FNDC3B (fibronectin type III domain containing 3B)
- ITGA2 (integrin subunit alpha 2)
- EXT1 (exostosin glycosyltransferase 1)
- BBS9 (Bardet-Biedl syndrome 9)
- MAGI2 (membrane associated guanylate kinase, WW and PDZ domain containing 2)
- GBE1 (1,4-alpha-glucan branching enzyme 1)
- PRR16 (proline rich 16)
- SEMA5A (semaphorin 5A)
- NRP1 (neuropilin 1)
- EGFR (epidermal growth factor receptor)
- ANO6 (anoctamin 6)
- COL6A2 (collagen type VI alpha 2 chain)
- COL5A3 (collagen type V alpha 3 chain)
- MACF1 (microtubule actin crosslinking factor 1)
- EFCAB13 (EF-hand calcium binding domain 13)
- ITPR1 (inositol 1,4,5-trisphosphate receptor type 1)
- NUMB (NUMB endocytic adaptor protein)
- CUX1 (cut like homeobox 1)
- LAMC1 (laminin subunit gamma 1)
- CAV1 (caveolin 1)
- CHD9 (chromodomain helicase DNA binding protein 9)
- FNDC3A (fibronectin type III domain containing 3A)
- CCDC102B (coiled-coil domain containing 102B)
- SASH1 (SAM and SH3 domain containing 1)
- PRSS23 (serine protease 23)
- SH3RF1 (SH3 domain containing ring finger 1)
- DSPP (dentin sialophosphoprotein)
- RAD51B (RAD51 paralog B)
- ZC3HAV1 (zinc finger CCCH-type containing, antiviral 1)
- BRIP1 (BRCA1 interacting DNA helicase 1)
- LYST (lysosomal trafficking regulator)
- WWTR1 (WW domain containing transcription regulator 1)
- CTNNA1 (catenin alpha 1)
- CLIC4 (CLIC family member 4)
- RFX8 (regulatory factor X8)
- SH3PXD2A (SH3 and PX domains 2A)
- MBD5 (methyl-CpG binding domain protein 5)
- IPO9 (importin 9)
- ITGB3 (integrin subunit beta 3)
- CDK14 (cyclin dependent kinase 14)
- ITGA11 (integrin subunit alpha 11)
- ATXN1 (ataxin 1)
- VEGFC (vascular endothelial growth factor C)
- MICAL2 (microtubule associated monooxygenase, calponin and LIM domain containing 2)
- EXOC4 (exocyst complex component 4)
- ARHGAP22 (Rho GTPase activating protein 22)
- MYO1E (myosin IE)

Decreased expression (100):
VIM, MT2A, GAPDH, NDRG1, TMSB10, FTL, RPS6, B2M, STC1, GOLGA4, EIF1, HLA-B, RPS12, PABPC1, ADM, TPT1, INHBA, SPAG9, RPL23, PRRC2C, RPLP1, CXCL8, RPL12, YBX3, RPS19,
RPL37A, RPL34, HLA-A, RPS8, RPL26, RPL35A, HSP90AB1, TM4SF1, P4HB, RPS17, RPL9, UGCG, RPL11, RPS16, RPS3, EEF2, POTEF, GARS1, RPL28, RPLP2, ADAM9, RACK1, PTMA, PCBP2, RPS14,
SOD2, SLC2A3, SPARC, RPL21, RPL31, UQCRB, RPL36, RPL17-C18orf32, TAF1D, RPL19, WDR45B, RPS27, NAMPT, RPLP0, P4HA1, ZNF292, NUP58, RTN4, RPL30, IER3, NOP58, RPL32, ATF4, PFN1, RPL37,
NUCKS1, RPS13, ACTG1, TPI1, RPS27A, UBE2D3, RPS23, HSP90AA1, EIF4A1, LGALS1, FAM13A, RB1CC1, RPL5, VEGFA, RBPJ, TNPO1, PHIP, NAP1L1, DDX5, TMSB4X, RPS21, RPL13A, AKAP9, RPS2, ERO1A
